Organism: Mus musculus
Source: Enrichr library HDSigDB Mouse 2021
Set type: gene signatures collected for Huntington's disease research
Resource: https://www.hdinhd.org/

Genes (27):
Tug1, Plekha4, Prkcz, Ccn2, Errfi1, Hspa1a, Usp18, Rhoj, Egr1, Flt1, Pttg1ip, Col6a1, Crym, LTO1, Lypd2, Csrp2, Snrnp35, Mmp12, Rab31, Saraf, Emid1, Zbed3, Ogn, Eln, Ifi44,
Epas1, Gpnmb

Gene list: Genes Changed In Dorsal Root Ganglia Of Dox Treated FRDAkd Mice At 16 Wk GSE98790
Study: GSE98790
